Organism: Homo sapiens
Source: Harmonizome dataset LINCS L1000 CMAP Signatures of Differentially Expressed Genes for Small Molecules
Set type: small molecule perturbation
Association: gene-small molecule associations by differential expression of gene following small molecule perturbation
Measurement: gene expression by L1000 assay

Increased expression (11):
1060P11.3, ACKR3, H1-2, KDM3A, MAGEA1, MAGEA12, MAGEA3, PTX3, SELENOP, TFF1, TTC39A

Decreased expression (31):
- LGALS3BP (galectin 3 binding protein)
- TFAP2B (transcription factor AP-2 beta)
- RIN2 (Ras and Rab interactor 2)
- FN1 (fibronectin 1)
- HES1 (hes family bHLH transcription factor 1)
- POSTN (periostin)
- TLR4 (toll like receptor 4)
- CAV1 (caveolin 1)
- GATA3 (GATA binding protein 3)
- BTG2 (BTG anti-proliferation factor 2)
- TAGLN (transgelin)
- PHLDA1 (pleckstrin homology like domain family A member 1)
- EZR (ezrin)
- FOSL1 (FOS like 1, AP-1 transcription factor subunit)
- CRYBG1 (crystallin beta-gamma domain containing 1)
- ZFP36L1 (ZFP36 like 1 zinc finger CCCH-type)
- PIK3R1 (phosphoinositide-3-kinase regulatory subunit 1)
- EGR2 (early growth response 2)
- EGR1 (early growth response 1)
- TNFSF10 (TNF superfamily member 10)
- CTSH (cathepsin H)
- PLEKHA5 (pleckstrin homology domain containing A5)
- PTGDS (prostaglandin D2 synthase)
- IER3 (immediate early response 3)
- ARL4C (ARF like GTPase 4C)
- TIMP1 (TIMP metallopeptidase inhibitor 1)
- DEGS1 (delta 4-desaturase, sphingolipid 1)
- JUNB (JunB proto-oncogene, AP-1 transcription factor subunit)
- DCN (decorin)
- THBS1 (thrombospondin 1)
- CD44 (CD44 molecule (IN blood group))

Gene list: BRD-K50168500_canertinib_BT20_3_h_1.11_um
